Organism: Homo sapiens
Source: Harmonizome dataset LINCS L1000 CMAP CRISPR Knockout Consensus Signatures
Set type: gene perturbation
Association: gene-gene associations by differential expression of gene A following perturbation of gene B
Measurement: gene expression by L1000 assay

Increased expression (250):
CXCL14 FABP4 CCL19 NTRK2 ADIRF PRDX2 CXCL12 MEF2C CRABP2 AQP3 PAPSS2 RFTN1 FCGBP FRZB COL3A1 TMEM45A LCP1 PKIA S100A2 NUSAP1 LGALS13 RELB TGFBR3 SRGN ABCA8
DCLK1 SPINK5 COLEC12 OLFM1 CXCL8 PIP GNG11 LOXL1 EMP1 HEY1 ITM2A SPRY1 ADGRF5 KRT15 PTN PPP1R3C LSM5 CLEC3B ACKR1 LYZ APOD LAMP5 THBD CA12 KRT5
TFPI CD93 LTF SLC39A8 AKAP12 TSPAN7 LPAR1 MT1E SDC2 THBS4 IGFBP4 RCAN2 PCOLCE PTPRN2 IGFBP2 GATM RGS5 MAOA COL6A3 NR2F1 APOLD1 ADGRL2 CLEC2B TXNDC9 TMEM204
GPM6B TFPI2 LAMA4 NPEPL1 MGP NFATC3 MEN1 IKBKE ADGRL4 CLU PPARG EI24 LAMP3 TSPYL5 MAOB GUSBP3 SGK1 CDH5 GNAS CACNA2D2 TP63 CA2 ARHGAP29 KRT13 DEGS1
DCN MPZL2 CKAP4 VWF AHR ABLIM3 STK10 JAG1 CPE CSTA ARNT2 CYP2B6 C4BPA TFF3 MAF S1PR1 GLTP ADH1C NMU CD36 HPGD ROBO1 FSTL1 NRN1 SEPTIN10
DDX60 FEZ1 ZNF423 FAR2 CHI3L1 IFITM3 TNC IL1RN CYB5A GOLGA8H RAPGEF5 RET HOXC10 CARD8 S100A8 KRT14 ENO3 LAMA2 CYP4B1 ELN AQP1 CCL21 ARMCX1 COXFA4L2 AZGP1
DYNLL1 SLC38A1 CD302 DHRS3 CEP15 TMSB15A TCIM ACSL5 SELENOP PRPH ID1 MYO6 PER3 CRABP1 RELN GIMAP5 TSPAN12 IKZF1 MEOX2 PAX5 KRT6A CX3CR1 PPFIBP2 ZNF160 LMO2
ADH1B SPARCL1 RGS1 MARCKS DEFB1 IFI44L SWAP70 CDH6 TGIF2 TCF4 TMT1A EPHX3 PPL UGT2B17 SH3BGRL3 NCAM1 FABP5 A2M ASS1 CXCL6 ASPN EMCN ATP5ME BZW1 MFAP2
IFI44 ANK2 ISG15 MYBPC1 NR3C2 EMP2 MS4A1 CRK CHP2 PDGFRL CEACAM7 KRT17 NNMT SERPINA3 CCL22 FBXW12 ATP1A2 PLEK ADRA2A UGT2B28 GGT5 C3 EHD4 PDGFD SEMA3F
GIMAP6 KCNJ2 HOPX MB POLR2L FXYD1 RGS13 CTSG PLBD1 CD248 MMP9 PITX3 DOCK4 FN1 KRT6B SLC4A4 ANGPT2 PLEKHM1 ANKS1A SEMA5A ENG KDR DHRS2 SLC2A10 FHL1

Decreased expression (250):
AMIGO2, TIMM9, SPOCK1, PLOD2, SLC39A4, STK26, KRT18, CXCL11, COL11A1, SLC7A7, TICAM1, DNAJC6, SLC7A5, AKR1C3, ABHD4, EIF5A, PSAP, CHP1, CTSB, GCH1, PLK1, CHMP4A, CXCL10, CASP10, PIP5K1B,
KLK10, MMP12, WASHC4, PCNA, EPCAM, PTP4A1, CXCL3, CYP24A1, DNTT, AK4, EIF2S3, INHBA, HEPH, LGALS3BP, FLNA, ANTXR1, DCBLD2, DAPK1, SRSF5, ANXA3, PHLDA2, MYRF, ALCAM, TPM2, ACP5,
DPEP1, SULF1, PPBP, IRS2, SHTN1, CALB1, GAB2, DKK1, PTHLH, VEGFA, CLIC3, FZD5, SRC, NFE2, KRT8, MYB, POLR1D, NPC2, CETN2, TNFSF9, IL15, C1GALT1, KLF10, RCBTB1, H1-10,
GALNT3, PALLD, MMP11, ADA, CCNB1, RHOT1, CDH2, REG1A, AMDHD2, KRT7, SAT1, ACTN1, NKX3-1, GDF15, GSTO1, KRT81, HGD, TNFSF4, TMEM135, ARL8B, MYH10, DRAM1, TM4SF20, ZMYM5, ZC3H12A,
CHST11, SLC22A3, GNPTAB, DUSP14, VLDLR, PTGER3, ADGRE1, PDZK1IP1, NPTXR, TLK2, CTSV, PICALM, ACTB, CALCOCO2, SLC16A1, PLK2, SERINC5, TARS1, H2AC6, VAMP7, CAMK2N1, GANAB, HSPA6, RIPK2, TSPAN6,
SPINT2, PLXNB2, SLC25A36, PAK1, MAP3K9, CST1, MUC16, LAMC2, ST18, ATF4, PLAU, CORO1C, RB1, CDC16, FTH1, NACC2, RNF130, CD86, AMD1, SLC14A1, DDR2, RBM34, PLAAT3, IL18, TRAPPC3,
TANK, IPO7, CNN1, NPR3, CD46, TNFRSF12A, KCNN4, SLC38A6, CD2AP, MME, LGR4, MPP1, FNDC3B, TFRC, ESD, CDC45, IFT20, SUCLA2, CCL8, BPGM, GPRC5A, ARL4A, SORD, POLR2D, CDC50A,
FSTL3, NCOA4, PPM1D, PLS1, TLR4, SLC27A2, UBE2L3, SKIC8, ANKRD28, HMGCS1, UBASH3A, MPHOSPH8, WT1, HSPH1, SINHCAF, SSR3, SLC38A10, DHRS7, HEXB, CCDC59, RBPMS, CLDN1, GZMB, GLG1, SIX3,
BAG2, SKIL, HOXB7, MACF1, BLVRB, TSC22D1, NUP62CL, EPS8L2, SELL, BTG1, ATP6V1B2, BCR, HSPD1, HACD1, NME4, PFKFB3, SERPING1, MEIS1, HSPB1, DGAT1, CNTN1, TCEAL2, ATP8B4, ELF3, TST,
RAB4A, SMTN, SLC25A14, SERPINA1, ARHGAP5, CDH3, ASRGL1, NCF2, GATA6, ACE2, TPD52L1, ITGB4, TFEC, GSDME, PSEN1, RPS6KC1, REXO2, SHISAL1, SORT1, ALDOB, NR1H2, MS4A4A, ITGAV, SH3YL1, TGIF1

Gene list: RAPSN
receptor-associated protein of the synapse. This gene encodes a member of a family of proteins that are receptor associated proteins of the synapse. The encoded protein contains a conserved cAMP-dependent protein kinase phosphorylation site, and plays a critical role in clustering and anchoring nicotinic acetylcholine receptors at synaptic sites by linking the receptors to the underlying postsynaptic cytoskeleton, possibly by direct association with actin or spectrin. Mutations in this gene may play a role in postsynaptic congenital myasthenic syndromes. Alternatively spliced transcript variants encoding multiple isoforms have been observed for this gene. [provided by RefSeq, Apr 2011] (NCBI Entrez Gene Database, 5913)
Link: https://ncbi.nlm.nih.gov/gene/5913
